Organism: Homo sapiens
Source: Harmonizome dataset NIBR DRUG-seq U2OS MoA Box Gene Expression Profiles
Set type: drug perturbation
Association: gene-drug perturbation associations by differential expression of gene following drug perturbation
Measurement: gene expression by RNA-seq

Increased expression (17):
RPS15, RPL37A, NELFE, LAMTOR4, NDUFA9, COX6B1, TMEM9, RPLP2, UQCC3, VPS28, UBA52, TIMM13, C19orf33, COX5B, RPS27, UQCR11, FAU

Decreased expression (5):
RBPJ PUM1 KPNB1 SF3B6 DHX33

Gene list: CA-17-XB39_10uM
Dose=10uM, Hesperetin, Triglyceride Lowering Agents;TRPM3 Antagonists;Cytochrome P450 CYP1B1 Inhibitors;Lipid Lowering Agents;Antioxidants targeting CYP1B1, TRPM3 (Novartis, 72281)
Link: https://pubchem.ncbi.nlm.nih.gov/compound/72281
